GSE160083,GSE160084 1 V 3 TAMOXIFEN MOUSE
Mus musculus, Enrichr library RummaGEO DrugPerturbations 2025

Study: GSE160083, GSE160084
Set type: genes differentially expressed after treatment with a drug or compound
Resource: https://rummageo.com/

Up-regulated or higher (1398):
Aamdc, Aamp, Abcf1, Abcg2, Abhd17c, Abhd2, Abi2, Abra, Abt1, Abtb1, Acer1, Acot6, Acot9, Acox2, Actn2, Actr10, Actr1a, Actr1b, Adam19, Adam32, Adam8, Adamts20, Adat3, Adcy2, Adissp,
Adora1, Adpgk, Adprh, Adprm, Adprs, Adrm1, Adtrp, Aebp2, Aftph, Aggf1, Agmat, Agtpbp1, Ahnak, Ahnak2, Aif1l, Akain1, Akip1, Akirin2, Akr1a1, Akt2, Aldh1b1, Aldh2, Alg6, Alkbh7, Alox12,
Ampd3, Anapc15, Anapc7, Angpt4, Angptl2, Angptl3, Angptl4, Ankrd1, Ankrd10, Ankrd35, Ankrd55, Anxa1, Anxa11, Anxa13, Anxa2, Anxa4, Anxa6, Aopep, Ap1g2, Ap1s1, Ap1s2, Ap2a1, Ap2s1, Apbb1, Apobec2,
Apol6, App, Aprt, Arf5, Arf6, Arfgap3, Arhgap36, Arhgap44, Arhgdig, Arl2bp, Arl6, Arl6ip4, Arl6ip5, Armc10, Armcx3, Armcx6, Armh4, Arpc2, Arpc3, Arpp19, Arpp21, Asb6, Asl, Ass1, Atat1,
Atf3, Atg4a, Atosb, Atp13a3, Atp13a4, Atp5if1, Atp6ap2, Atp6v0d1, Atp6v0e, Atp6v1a, Atp6v1b1, Atp6v1d, Atp6v1e1, Atp6v1f, Atp6v1h, Atxn10, Aurkaip1, Avpi1, Azin1, B4galt5, B9d2, Babam2, Bag1, Bag3, Bbc3,
Bbln, Bbs2, Bcap31, Bcas2, Bcl11b, Bean1, Bet1l, Bex2, Bin1, Bin3, Birc2, Blmh, Bloc1s1, Bloc1s2, Bltp3b, Blvrb, Bok, BOLA2B, Bpifb1, Bpifb6, Brk1, Brms1, Btbd10, Btf3, Btg1,
Bud31, C2cd5, Cacnb1, Cacng1, Cacng4, Calr3, Camk2d, Caml, Camta1, Capg, Capn1, Capn11, Capn2, Capns1, Carns1, Casp3, Cast, Cav3, Cavin4, Cblc, Ccdc107, Ccdc110, Ccdc12, Ccdc122, Ccdc136,
Ccdc159, Ccdc181, Ccdc192, Ccdc71l, Ccdc88b, Ccdc90b, Ccdc97, Ccl24, Ccndbp1, Ccnq, Ccr2, Cct3, Cct7, Cct8, Cd101, Cd151, Cd28, Cd2bp2, Cd300lb, Cd55, Cd63, Cd68, Cd72, Cd74, Cd81,
Cd82, Cdc42se1, Cdc42se2, Cdc5l, Cdh13, Cdipt, Cdk2ap1, Cdk2ap2, Cdk4, Cdk5r1, Cdk6, Cdk9, Cdkl2, Cdkn1a, Cdpf1, Celsr3, Cers6, Cetn2, Cfap36, Cfl2, Cgref1, Chchd2, Chmp1a, Chmp2a, Chmp2b,
Chmp3, Chpf2, Chrna1, Chrnb1, Chrnd, Chrne, Cib1, Cibar1, Cidea, Cilp, Cimap1c, Cirbp, Cisd1, Ckap4, CKMT1B, Cks1b, Clba1, Clca1, Cldn2, Clic4, Clptm1l, Clta, Cmas, Cmtm7, Cnga3,
Cnksr1, Cntn2, Coa4, Coasy, Cobl, Cog1, Cog8, Col10a1, Col4a5, Col7a1, Colq, Commd1, Commd6, Coprs, Cops9, Copz2, Coq8b, Cox14, Cox17, Cox19, Cox8a, Cpe, Cpne2, Creld1, Crip2,
Crip3, Crnkl1, Cryab, Csnk1g3, Cspg4, Csrp1, Csrp3, Cst6, Cstb, Ctdnep1, Ctsa, Ctsl, Ctss, Ctsz, Cttn, Ctu2, Ctxn3, Cwc25, Cx3cl1, Cyb5r1, Cyb5r2, Cyb5r3, Cybc1, Cyfip2, Cyld,
Dapk2, Dbi, Dbnl, Dclk1, Dctn2, Dctn5, Ddb1, Ddc, Ddr1, Ddt, Ddx54, Degs1, Dennd2c, Depp1, Derl1, Des, Dexi, Dhrs11, Dhx34, Diablo, Diaph1, Dlgap4, Dlk2, Dll1, Dmpk,
Dnajb11, Dnajb2, Dnajb6, Dnajc30, Dnal4, Dnase2a, Dnm2, Dnttip1, Dock8, Gpt, Dpep1, Dpep2, Dpep3, Dpm1, Dspp, Duoxa1, Dusp2, Dusp29, Dusp4, Dusp5, Dxo, Dync1i2, Dync2i1, Dync2i2, Dynll1,
DYNLT2, Dysf, E2f2, E2f8, Rho, Eaf1, Ebpl, Echdc2, Eda2r, Edf1, Eef1a1, Eef1b2, Eef1d, Egf, Egln3, Egr1, Ehd4, Eid1, Eid2, Eif1b, Eif3b, Eif3d, Eif4ebp3, Eif5a, Eif6,
Emc3, Emc6, Eme2, Eml2, Emp2, Epb41l1, Ephb3, Eprs1, Erbb2, Erbin, Ergic3, Esd, Espn, Espnl, Esyt1, Evi2a, Evi2b, Exosc9, Extl1, Faap20, Fadd, Fam110a, Fam13a, Fam162a, Fam171b,
Fam174c, Fam229b, Fam234a, Fam241a, Fam32a, Fam89b, Fau, Fbxl13, Fbxl2, Fbxo24, Fbxo30, Fbxo4, Fcf1, Fdx2, Fdxr, Fetub, Fggy, Fhl1, Fhl2, Fhod1, Fibp, Fis1, Fkbp3, Fkbpl, Flii,
Fn3krp, Fndc10, Fosl1, Frem2, Frg1, Frmd8, Fsd1l, Fst, Fth1, FTL, Ftsj3, Fxyd6, Fyb1, Gabarap, Gabarapl1, Gadd45a, Galk2, Galns, Galnt5, Galnt7, Gas6, Gdf1, Gdf5, Gdi1, Gdi2,
Get4, Gga2, Gins2, Gja3, Gjd4, Gnb2, Gnb3, Gnl1, Gnl3l, Golga7b, Gpatch3, Gpc1, Gpnmb, Gprasp3, Gpx1, Gpx4, Gpx8, Gramd1a, Gramd1b, Gramd2b, Grhl1, Gria2, Grin2c, Grina, Gskip,
Gss, Gtf2h5, Gtpbp4, Gtpbp6, Guk1, Gypc, H1f8, H3-3B, Habp2, Hars1, Hax1, Hcfc1r1, Hdac4, Hddc2, Hddc3, Hes6, Hexa, Hgs, Hip1r, HLA-DMA, HLA-DQA1, Hlx, Hmces, Hmgb2, Hmgn2,
Hmox1, Hnrnpab, Hnrnpu, Hoga1, Cpd, Hoxa7, Hpgd, Hprt1, Hras, Hsbp1, Hsd17b8, Hsf2, Hsf2bp, Hsf4, Hsp90ab1, Hspa1a, Hspa2, Hspb1, Hspb2, Hspb3, Hspb7, Hspb8, Hspbp1, Htatip2, Hypk,
Iah1, Icam4, Id2, Ido2, Iffo1, IFI27L2, Ifi35, Ift122, Ift43, Ift56, Ift57, Ift70b, Igdcc4, Igf2bp2, Igfbp2, Igsf1, Igsf6, Ik, Ikbkb, Il11ra1, Il13ra1, Il20rb, Ilkap, Impdh1, Inafm1,
Ino80c, Insyn2b, Ipo4, Ippk, Iqank1, Irf3, Ist1, Itga5, Itga7, Itga9, Itgav, Itgb1, Itgb1bp2, Itm2b, Itpa, Itpkc, Iyd, Jpt1, Jsrp1, Jtb, Junb, Kank1, Kars1, Katnal2, Kcne5,
Kcnk5, Kcnn3, Kcnq4, Kctd11, Kctd2, Kctd7, Kif11, Mpp1, Klc1, Klf5, Klhdc1, Klhdc2, Klhdc8a, Klhl40, Klhl41, Kncn, Krt18, Krt8, Krt80, Lamc2, Lamp1, Lamtor1, Lamtor4, Laptm5, Lbx2,
Lcmt2, Ldlrad3, Ldlrap1, Leprotl1, Lgals1, Lgals3, Lgmn, Lims1, Lin28a, Lingo1, Lmcd1, Lmna, Lmo7, Lnpep, LOC728392, Lrfn3, Lrrc14, Lrrc30, Lrrc42, Lrrc49, Lrrc9, Lrrfip2, Lrrn2, Lsm10, Lsm4,
Lsm7, Ltbp1, LTO1, Lypla2, Lyplal1, Lyrm4, Lysmd2, Fez1, Macf1, Maea, Maged2, Mamstr, Maoa, Map1a, Map2k3, Map3k14, Map3k7cl, Mapkapk3, Mapkapk5, Mapre3, Marchf2, Marveld2, Mcrip1, Mcu, Mdm2,
Me2, Med11, Med28, Med7, Med9, Metrnl, Mettl21a, Mettl27, Mfap5, Mgat4b, Micall1, Micu1, Micu2, Mid2, Midn, Mindy1, Mknk2, Mlec, Mlip, Mllt11, Mmp11, Mnd1, Mocos, Morc4, Mpv17l2,
Mpzl3, Mrpl17, Mrpl24, Mrpl28, Mrpl33, Mrpl40, Mrpl43, Mrpl48, Mrpl52, Mrpl53, Mrpl54, Mrps12, Mrps34, Msln, Msra, Msto1, Mt3, Mt4, Mtif3, Mtmr11, Mtnr1b, Mtus2, Muc15, Mustn1, Mvd,
Mvp, Mybph, Mycbp2, Myd88, Myf6, Myh3, Myh7b, Myl12b, Myl4, Mymk, Mymx, Myo18b, Myo1a, Myo5a, Myod1, Myog, Myoz3, Naa50, Naaa, Nab2, Nabp1, Nagk, Nans, Nap1l3, Napa,
Napb, Nat9, Nav2, Nbdy, Ncam1, Ncbp1, Nckap1, Nckap1l, Ncs1, Drg1, Ndufaf8, Nectin1, Nedd8, Nelfb, Nelfe, Nenf, Nes, Neurl1a, Neurl2, Neurl3, Nfatc2, Nfkb2, Nfkbib, Nfkbie, Ngef,
Ngrn, Nhej1, Nhp2, Nhsl3, Niban2, Nifk, Ninj1, Nip7, Nkx3-1, Nlrc3, Nmrk2, Nol3, Myc, Nop16, Nosip, Npdc1, Nr2c2ap, Tec, Nras, Nrip3, Nsfl1c, Nsmce1, Nsmce3, Nsmf, Nt5c, Ntaq1,
Nubp1, Nucb1, Nudt14, Nudt16, Nudt16l1, Nufip1, Nup93, Nxn, Nyap1, Oaz1, Oaz2, Ocel1, Opn3, Orai1, Orai2, Osbpl3, Osbpl5, Osgin2, Ost4, Ostf1, Otud1, Otulin, P2rx5, Pa2g4, Pacrg,
Pacsin3, Pak1ip1, Pak4, Palm3, Pals2, Paqr7, Parm1, Parp3, Patj, Pbdc1, Pcbd1, Pcbp1, Pcdh7, Pcgf3, Pcnx4, Pdcd6, Pdcd6ip, Pdcl3, Pdk3, Pdlim3, Pdzd11, Pebp1, Pef1, Pelo, Pepd,
Perp, Pfdn2, Pfdn5, Pgap2, Pgap4, Pgls, Pgm5, Pgpep1, Pgpep1l, Phax, Phlda1, Phlda3, Phldb1, Pi4k2a, Pianp, Pierce1, Pigbos1, Pigk, Pir, Pithd1, Pitx2, Pkig, Pak1, Pkp2, Pkp3,
Plaat3, Plbd2, Plcd1, Pld1, Pld2, Pld3, Plekha5, Plekhh1, Plekhh2, Plekho1, Plet1, Plin2, Plp2, Plpp1, Plxnb2, Pmm1, Pnma8a, Poglut1, Pold4, Pole2, Pole3, Polr1d, Polr1e, Polr2d, Polr2e,
Polr2g, Polr2h, Polr3h, Pomp, Pon2, Popdc2, Popdc3, Ppcdc, Ppcs, Ppdpf, Ppfia4, Ppfibp1, Ppfibp2, Ppia, Ppp1ca, Ppp1r14b, Ppp1r16a, Ppp1r27, Ppp2ca, Ppp2r1a, Prc1, Prdx1, Prdx2, Prelid1, Prex1,
Prkaa1, Prkag3, Prkcq, Prkrip1, Prmt2, Prmt6, Prnp, Prph2, Prr12, Prr32, Prss12, Prune1, Prune2, Psd, Psd3, Psma2, Psma4, Psma5, Psma7, Psmb1, Psmb3, Psmb4, Psmb5, Psmb6, Psmc1,
Psmc2, Psmc3, Psmc4, Psmc5, Psmc6, Psmd11, Psmd13, Psmd14, Psmd3, Psmd4, Psmd5, Psmd6, Psmd7, Psmd8, Psme2, Psme3ip1, Psmg2, Psmg4, Pstpip1, Pstpip2, Ptges3l, Ptgfrn, Ptpn2, Pum3, Pycr2,
Pygo2, Pyroxd2, Qng1, Qsox1, Qtgal, Rab11a, Rab11b, Rab11fip5, Rab13, Rab15, Rab29, Rab2a, Rab31, Rab40b, Rab5if, Rabggtb, Rad52, Rae1, Ranbp1, Ranbp10, Rap1gap2, Rap2b, Raph1, Rasa3, Rassf7,
Rb1, Rbbp4, Rbck1, Rbm8a, Rbp1, Rcan1, Rccd1, Rchy1, Rcn2, Rcor2, Reep2, Rela, Relb, Rer1, Retreg2, Rexo2, Rfc5, Rftn1, Rfx5, Rfx7, Rgs10, Rhebl1, Rhoa, Rhoc, Rhog,
Ric8a, Rilp, Rilpl2, Rin1, Rassf4, Ripply1, Rnase1, Rnaseh2b, Rnf115, Rnf135, Rnf145, Rnf7, Rnh1, Rpl13a, Rpl21, Rpl23, Rpl27a, Rpl3, Rpl37a, Rpl39, Rpl41, Rplp2, Rpp25l, Rps10, Rps21,
Rps23, Rps27a, Rps27l, Rps6kb2, Rps9, Rrad, Rras, Rrs1, Rtf2, Rundc3a, Runx1, S100a1, S100a10, S100a13, S100a16, S100a3, S100a4, S100a6, S1pr2, Sack1g, Sack1h, Sacs, Samd10, Sap30, Sap30bp,
Sardh, Sart1, Sbds, Sbk1, Sbk2, Sbk3, Sbno2, Sccpdh, Scg3, Scml4, Scn5a, Sctr, Scx, Sdc2, Sdhaf4, Sec11a, Sec11c, Sec22c, Selenof, Selenok, Sem1, Sema4b, Sema4d, Septin5, Septin9,
SERF1B, Serf2, Serinc2, Serinc5, Sertad1, Sertad3, Sesn3, Sestd1, Aig1, Sf3b2, Sf3b6, Sgcd, Sgms2, Sh2d4a, Sh3bp2, Sh3d19, Sh3pxd2a, Shc4, Shisa4, Shisal1, Siah2, Sirpa, Skic2, Sla2, Slc10a3,
Slc16a5, Slc18a1, Dda1, Slc23a3, Slc25a16, Slc25a37, Slc26a1, Slc29a1, Slc2a6, Slc2a8, Slc35a1, Slc37a1, Sat2, Slc43a2, Slc44a1, Slc48a1, Slc49a3, Slc4a3, Slc4a7, Slc66a2, Slc6a19, Slc9a7, Slc9a9, Slc9b2, Slf1,
Slit3, Sln, Smarca4, Smarcb1, Smdt1, Smg9, Smim11, Smim19, Smim3, Smim7, Smoc2, Smpx, Smtnl1, Snrnp40, Snrpb, Snrpc, Snrpd1, Snrpe, Sntg1, Snx17, Snx24, Sod1, Sod3, Sohlh2, Sox11,
Sox9, Spag5, Spag7, Spcs1, Spg21, Spink5, Spire1, Spmip3, Spon2, Spry1, Spsb2, Sqstm1, Src, Srp14, Srp9, Srpk3, Srrm4, Srxn1, Ssb, Sstr2, Ssu72, St6galnac4, Stam2, Stambp, Stap2,
Stau2, Stk11ip, Stk36, Stmnd1, Stmp1, Stn1, Stom, Stoml1, Stx11, Stx18, Stx4a, Stx7, Supt3, Surf4, Susd3, Swi5, Swsap1, Sycp2l, Sync, Synpo2l, Tac4, Taf11, Taf6l, Tagap, Tal2,
Taldo1, Tbc1d10b, Tbc1d31, Tbc1d8, Tbca, Tbcb, Tbcc, Tbce, Tbx10, Tcaf1, Tceal1, Tceal7, Tceal8, Tceal9, Tcp11l2, Tcta, Tdrd9, Tead4, Tekt1, Tfe3, Tgfb1, Tgfbr2, Tgif1, Th, Thap3,
Thg1l, Thnsl2, Thoc3, Thoc6, Thpo, Thumpd1, Thumpd3, Tiam2, Timm10, Timp1, Tipin, Tiprl, Tjap1, Tjp3, Tlr2, Tlr4, Tlr6, Tmbim1, Tmbim4, Tmco4, Tmed9, Tmem125, Tmem131l, Tmem151a, Tmem158,
Tmem176a, Tmem176b, Tmem19, Tmem202, Tmem205, Tmem208, Tmem222, Tmem230, Tmem240, Tmem252, Tmem256, Tmem38b, Tmem43, Tmem50a, Tmem53, Tmem62, Tnfrsf1a, Tnip1, Tnnt2, Tom1, Tomm20, Tomm7, Tor3a, TP63, Tpd52,
Tpd52l1, Tpd52l2, Tppp3, Traf2, Traf5, Trafd1, Trappc2l, Trappc4, Trappc6a, Trim11, Trim47, Trim7, Trim72, Trim8, Trit1, Trmt112, Trp53, Trp73, Trpt1, Tsc22d4, Tsg101, Tspan15, Tspan17, Tspan31, Tspan8,
Tspo, Tssc4, Ttc12, Ttc39a, Ttc39c, Ttc9, Ttll1, Ttll12, Tuba1b, Tuba1c, Tubb6, Tulp3, Twsg1, Txn1, Txndc17, Txndc9, Tyk2, Tyw2, Uap1l1, Ube2g2, Ube2z, Ubl5, Ubtd1, Ubxn1, Ubxn4,
Ubxn6, Uchl1, Uck2, Ucp1, Ucp2, Ufsp1, Ugcg, Upk1b, Uqcc2, Uqcc3, Uqcrh, Use1, Ush1g, Usp20, Usp28, Usp4, Usp5, Vac14, Vamp2, Vars1, Vash2, Vcf1, Vmo1, Vps26c, Vps37c,
Vps51, Vti1b, Wdr13, Wdr25, Wdr31, Wdr35, Wdr47, Wdr55, Wdr74, Wdr77, Wipf3, Wrap53, Wrnip1, Wsb2, Xirp1, Xrcc5, Yju2b, Ypel2, Ypel5, Yrdc, Zbtb8os, Zc2hc1a, Zc3h15, Zdhhc13, Zdhhc14,
Zdhhc18, Zdhhc24, Zfand1, Zfp318, Zfp346, Zfp385c, Zfp414, Zfp524, Zfp579, Zfp593, Zfp641, Zfp703, Zfyve28, Zkscan14, Zkscan6, Zmat2, ZNF248, Znhit2, Zp2, Zscan18, Zswim4, Zxdc

Down-regulated or lower (1026):
Aak1, Aars1, Abcb6, Abcc4, Abcc9, Abhd18, Acacb, Acad11, Acly, Aco2, Acss1, Acta1, Acta2, Actn3, Actn4, Actr3b, Adam22, Adamts8, Adamts9, Adap2, Adarb1, Adcy1, Adcy6, Adcy9, Adgrf5,
Adgrg6, Adgrl1, Adgrl2, Adhfe1, Adi1, Adipor2, Adk, Adss1, Aff1, Agl, Ago2, Agrn, Agtr2, Ahcyl2, Ak3, Aldh1l2, Aldh4a1, Aldh6a1, Alkbh5, Alkbh8, Alpl, Angpt1, Angpt2, Ankrd23, Ankrd24,
Ankrd28, Ankrd44, Anks1, Anks1b, Ano1, Ap4e1, Apba3, Aqp1, Aqp4, Arel1, Arfgef1, Arhgap19, Arhgap21, Arhgap26, Arhgap31, Arhgap5, Arhgef10, Arhgef11, Arhgef12, Arhgef15, Arhgef7, Arid1b, Arid4a, Arl3, Arrb1,
Arrdc5, Asb18, Ash1l, Atad2b, Atf7, Atg9a, Atp10a, Atp11a, Atp2a1, Atp2b2, Atp2b3, Atp2b4, Atp6v0a1, Atp6v0a2, Atp8a1, Atrn, Atxn1, Atxn7, Aurka, Bcl2, Bcs1l, Bltp2, Bltp3a, Bmi1, Bmp8a,
Bmpr1a, Bpgm, Bpnt2, Bptf, Braf, Brd1, Brpf3, Bsg, Bsnd, Btbd7, Btn1a1, Btnl9, C2cd2, Ca1, Ca2, Cacna1c, Cacna1s, Cacna2d1, Calcr, Calcrl, Cald1, Calm1, Calm3, Camk2a, Camk2g,
Camta2, Capn3, Capza2, Ca3, Casz1, Cav1, Cav2, Cavin2, Cbs, Ccdc146, Ccdc167, Ccdc28b, Ccdc6, Ccdc85a, Ccdc85c, Ccdc88c, Ccm2l, Ccnd2, Ccng1, Ccnk, Ccnyl1, Cd6, Cd93, Cdc42bpg, Cdc42ep1,
Cdh22, Cdh23, Cdh4, Cdh5, Cdin1, Cdk13, Cdkal1, Cdnf, Cdon, Cebpg, Celsr2, Cep295, Cep68, Cept1, Cflar, Chd7, Chm, Chodl, Chpt1, Chst11, Chst15, Cib2, Clcn1, Clcn4, Cldnd1,
Clip2, Clmn, Clu, Cmip, Cmss1, Cmtm4, Cmya5, Cnmd, Cnot1, Cnot7, Coa7, Cobll1, Col4a3, Col4a4, Col4a6, Cop1, Cpeb3, Cpm, Cpox, Creb3l2, Crebbp, Crybg3, Csde1, Csgalnact1, Ctcf,
Ctnnb1, Ctnnd1, Cttnbp2nl, Cul3, Cul5, Cux1, Cyp4b1, Cyth1, Cyyr1, Daam2, Dagla, Dbx1, Dcaf5, Dchs1, Dcun1d2, Dcx, Ddx3x, Dennd1b, Dennd4b, Dennd4c, Depdc5, Desi2, Dgkh, Dglucy, Dhcr24,
Dhfr, Dhrs7c, Dicer1, Dip2a, Dlc1, Dlg1, Dll4, Dmac2, Dnajb5, Dnajc13, Dnajc21, Dnajc27, Dnajc3, Dnmt3a, Dock4, Dock6, Dock9, Dpp9, Drp2, Dpysl5, Dram2, Dst, Dtx4, Dusp23, Dusp8,
Dynll2, Dyrk1a, E2f6, Ebf4, Ecpas, Eda, Edn3, Efcab6, Efnb2, Ehd2, Eif2s2, Eif4g1, Eif5, Ell2, Elovl5, Emid1, Eml1, Entpd6, Ep300, Epas1, Epb41, Epb41l2, Epg5, Epha4, Epha7,
Epm2a, Erap1, Ercc6l2, Erg, Esr1, Esrrb, Etv6, Faap100, Fam131a, Fam149b, Fam78a, Fam78b, Fat3, Fat4, Fbxl5, Fbxl7, Fbxo3, Fcho2, Fermt2, Fgf6, Fgfr4, Fhip2a, Fkbp4, Flna, Flnb,
Flt1, Flt4, Fmnl3, Fnbp1l, Fndc5, Focad, Foxk2, Foxn3, Foxo4, Frat2, Frzb, Fsbp, Fsd2, Fzd7, Fzd8, Gadd45b, Galnt1, Garre1, Gas1, Gatc, Gdpd5, Gfpt1, Gfra1, Ghrl, Gid4,
Gimap8, Ginm1, Glp2r, Gnao1, Gnaq, Gnptab, Golga4, Golph3, Gpcpd1, Gpd2, Gper1, Gpr17, Gpr176, Gpt2, Gpx3, Grk3, Gtf2i, Gucy1a1, H1f4, H3c13, H6pd, Hdlbp, Heatr5b, Hectd4, Hecw2,
Heg1, Helz2, Herc2, Hey1, Heyl, Hikeshi, Hipk1, Hipk2, Hirip3, Hivep1, Hk2, Hmgn5, Hnrnpa3, Hnrnph1, Homer1, Homer2, Hook1, Hr, Hsd11b1, Hspa12b, Huwe1, Iars1, Ibtk, Ids, Ifit2,
Ifrd2, Igfbp3, Igip, Inhbb, Inpp5b, Insig1, Insr, Iqsec1, Irag1, Irs2, Itga1, Itga6, Itpr2, Itprid2, Itsn1, Jade1, Jak2, Jam2, Jarid2, Jcad, Jmy, Jph1, Jph2, Kansl1, Kat6a,
Kat6b, Katnip, Kbtbd12, Kbtbd13, Kcna2, Kcna5, Kcna7, Kcnab1, Kcnc1, Kcnc3, Kcng4, Kcnj12, Kcnn2, Kdm3b, Kdm6b, Kdm7a, Khsrp, KIAA1549L, Kif1c, Kirrel3, Kitl, Klf3, Klf7, Klhdc3, Klhl21,
Klhl22, Klhl33, Klk10, Kmt2a, Kmt2c, Kmt2d, Kmt5a, Knop1, Kpna4, Kyat1, L2hgdh, Lama3, Lama4, Lancl3, Laptm4b, Larp1, Larp1b, Larp4, Lbr, Nrl, Ldb2, Lgalsl, Lgr4, Lifr, Lims2,
Lmnb1, Lmo4, Lmod1, Lmtk2, Lpin1, Lpl, Lrch1, Lrg1, Lrig1, Lrp6, Lrrc14b, Lrrc39, Lrrc8c, Lrtm1, Lsm14b, Luzp1, Lypd6, Lyrm7, Macrod2, Magix, Magt1, Man1a2, Man2a2, Man2b2, Map2,
Map2k4, Map2k6, Map2k7, Map3k10, Map3k3, Gck, Map4k2, Map4k3, Map4k5, Mapk10, Mapk13, Mapk14, Mapk8ip1, Mapk9, Mapkapk2, Marchf6, Mark4, Mars1, Mau2, Mbnl1, Mcc, Mccc2, Mcf2l, Mdga1, Mecom, Med12,
Med13l, Megf10, Megf8, Metrn, Mfap3l, Mfsd8, Mia3, Mitf, Mlf1, Mlxip, Mmd, Mme, Mmrn2, Mmut, Mospd1, Mpp2, Mpp3, Mpped2, Mprip, Mpzl1, Mrln, Mrs2, Msh2, Msh3, Msi2,
Msmp, Msrb3, Mstn, Psap, Mtm1, Mtmr10, Mtmr3, Mtus1, Mvb12b, Myadm, Mybpc2, Myh11, Myl3, Myl9, Mylk, Mylk2, Myo1b, Myo1e, Myo1d, Myocd, Mzt1, N4bp2, Naa16, Nadk2, Nap1l5,
Narf, Nav1, Ncapd3, Ncoa1, Ncoa3, Ncor1, Ncor2, Ndst1, Ndufa12, Ndufaf5, Neb, Nedd9, Nek7, Nek9, Neurod6, Nexn, Nf2, Nfatc3, Nfia, Nfib, Nfyb, Nhsl2, Nktr, Nnt, Nos1,
Notch1, Notch3, Notch4, Nova2, Npr2, Nr2c2, Nr3c1, Nr4a1, Nrep, Nrp1, Nrp2, Nrtn, Nt5c1a, Nt5dc3, Nup153, Nup210, Obscn, Opa1, Opcml, Or2w1, Osbpl6, Otoa, Otud4, Otud6b, Otud7b,
Oxct1, Oxr1, Oxsr1, P4ha2, Pakap, Pald1, Palld, Pan3, Pank3, Papln, Parp6, Patl1, Pawr, Pax7, Pbx1, pc, Pcca, Pcgf5, Pcmtd1, Pcnx1, Pcnx2, Pde4a, Pde4d, Pdgfc, Pdgfrb,
Pdha1, Pdlim7, Pdpr, Pds5b, Pdzd2, Pdzrn3, Pecam1, Pfkfb1, Pgcka1, Pgm1, Pgm2l1, Phf1, Phf20l1, Phka1, Phkb, Phkg1, Phlpp1, Phospho1, Phtf2, Piezo1, Pik3c2a, Pip5k1c, Pitpnc1, Pitpnm2, Pkia,
Pkn2, Pla2g7, Plagl1, Plcd4, Pld5, Plekhg2, Plin3, Plin4, Plxna2, Pm20d2, Pmepa1, Pnp, Pogk, Pola2, Pou6f1, Ppara, Ppargc1a, Ppfia1, Ppm1a, Ppm1h, Ppm1l, Ppp1cb, Ppp1r1a, Ppp1r3a, Ppp1r3c,
Ppp3cb, Ppp4r2, Prcp, Prdm2, Prex2, Prima1, Prkab2, Prkacb, Prkar2a, Prkca, Prkce, Prkcg, Prkd2, Prkn, Prpf8, Prps2, Prr33, Prrc2b, Prrx1, Psme4, Ptbp3, Ptgr3, Ptk2, Ptpn11, Ptpn3,
Ptprb, Ptprk, Ptprz1, Purb, Pxdn, Pygm, Pygo1, Qser1, Qtman, Rab11fip2, Rabep1, Rad54l2, Rai14, Rap1gds1, Rapgef2, Rapgef3, Rbl2, Rbms2, Rbms3, Ret, Rev1, Rgs5, Rgs8, Rhbdl1, Rhobtb3,
Ric1, Rilpl1, Rin3, Rmdn1, Rmi2, Rmnd5a, Rnase12, Rnf11, Rnf125, Rnf141, Rnf157, Rnf170, Rnf212b, Rph3al, Rps6ka1, Rps6ka2, Rrn3, Rsbn1l, Rtf1, Rtn2, Rtp4, Rusc2, Ruvbl2, Rxra, Rxrg,
Rxylt1, Ryk, S1pr1, S1pr3, Samd12, Sash1, Satb1, Scn4a, Scn4b, Scrn3, Sdc3, Sdhaf3, Sec14l1, Sec23a, Sec24a, Sec31b, Sec61a2, Selenoo, Selenot, Sema3g, Sema4c, Sema6b, Sema6c, Sema6d, Sema7a,
Septin8, Serpine2, Setd5, Sgms1, Sh2b3, Sh3bgrl, Sh3kbp1, Sh3tc2, Shank3, Shisa6, Shmt1, Shroom2, Shroom4, Sik2, Sipa1l1, Sipa1l2, Sipa1l3, Ski, Slc16a3, Gda, Slc25a25, Slc27a1, Slc2a12, Slc2a3, Slc2a4,
Slc37a4, Slc38a11, Slc38a2, Slc38a3, Slc38a4, Slc40a1, Slc41a1, Slc41a3, Slc43a1, Slc45a3, Slc4a4, Slc60a1, Smad4, Smarcd3, Smc6, Smco4, Smim10l1, Smoc1, Smurf2, Smyd2, Snrk, Snrpn, Sntb1, Sobp, Sod2,
Sorbs2, Xdh, Sord, Sorl1, Sos2, Sox12, Sox5, Spata13, Speg, Spen, Spns2, Spock1, Spop, Sppl2a, Sptan1, Sptb, Sptbn1, Srcap, Srl, Srpra, Srr, Srrm2, St3gal6, St8sia6, Stab1, Stag2,
Stard13, Stat5b, Stc1, Stk24, Stk32b, Stox2, Stradb, Strbp, Stt3b, Stxbp4, Stxbp6, Styx, Susd4, Svip, Syngr1, Sytl2, Tab2, Tafa3, Tafa4, Tanc1, Tarbp1, Tars3, Tbc1d16, Tbc1d24, Tbc1d9b,
Tbkbp1, Me1, Tcf20, Tcf7l2, Tcim, Tcof1, Tead1, Tecr, Tecta, Tek, Tenm3, Tenm4, Tent4b, Tet3, Tex2, Tfdp1, Tfrc, Thrap3, Tiam1, Tigar, Tjp1, Tlcd3b, Tlk1, Tln2, Tmc7,
Tmc8, Tmcc1, Tmem123, Tmem143, Tmem178b, Tmem184b, Tmem185a, Tmem201, Tmem266, Tmem268, Tmod3, Tmtc2, Tnfaip1, Tnks2, Tnnt3, Tnrc18, Tnrc6a, Togaram1, Tom1l2, Tor1aip1, Tpcn1, Tpm1, Tpp1, Tppp, Trabd2b,
Trappc8, Trdn, Trim56, Trio, Tsc1, Tsc22d2, Tspan12, Tspan2, Ttbk2, Ttc28, Ttc7b, Tti1, Ttn, Tug1, Txlnb, Ubald2, Ube2q2, Ube3a, Ubl7, Ubr3, Ubr5, Ubxn2a, Ulk2, Unc5a, Unc5b,
Ung, Upf2, Ush1c, Usp24, Usp25, Usp34, Usp38, Usp42, Usp45, Usp46, Vav2, Vgll4, Vipr1, Vkorc1l1, Vps13b, Vps13c, Vps13d, Vps41, Vwf, Wbp1l, Wdfy2, Wdr7, Wfikkn2, Whrn, Wwc2,
Wwp1, Xiap, Xk, Xtbd1, Xylt1, Yaf2, Yars1, Ybx2, Yes1, Ythdc2, Yy1, Zbed4, Zbtb12, Zbtb18, Zbtb47, Zc3h18, Zc3h4, Zcchc14, Zcchc24, Zdhhc5, Zeb1, Zfhx3, Zfp148, Zfp24, Zfp366,
Zfp367, Zfp512b, Zfp532, Zfp609, Zfp652, Zfp654, Zfp664, Zfp687, Zfp704, Zfp710, Zfp91, Zfpm1, Zfyve26, Zglp1, Zhx1, Zmym2, Zmynd11, Zmynd19, ZNF180, ZNF25, ZNF644, ZNF831, Zswim9, Zyg11b
